# vorinostat-1058

Organism: Homo sapiens
Source: Enrichr library Old CMAP
Set type: genes differentially expressed after treatment with a drug or compound
Resource: http://www.broadinstitute.org/cmap/

Up-regulated or higher (100):
AAMDC, ACSBG1, ADD3, AHNAK2, ALAD, ALAS1, ALDOC, BNIP3L, CBFA2T2, CCDC28A, CDKN2D, CHST12, CORO1A, CPM, CRISPLD2, CSRP2, CYLD, DEGS1, DHRS2, DLX2, DNAJB4, DNAJC12, DYRK3, EFNA3, EFNB3,
ELOVL4, EPOR, FSCN1, FYN, GCHFR, GEM, GLCE, GLRX, GLS, GTF2B, HEY1, HMGCS1, HSPA2, INSIG1, ISG15, KIAA0513, KIF5C, KLHL24, LIMA1, LMCD1, LOC728498, MAPRE2, MATCAP2, MBNL2, MLF1,
MMD, MOK, MT1H, MT1X, MT2A, MXI1, NEDD9, NEK1, NEU1, NME7, NPC1, NPL, OASL, OAZ2, OPTN, PADI2, PPARD, PRPH, RAB11FIP1, RAB8B, RGL1, RIPK4, RPS6KA5, RTN2, SAT1,
SCML1, SERPINB9, SH3BGR, SH3GL3, SLC31A2, SLC9A1, SNN, SSBP2, ST3GAL5, STK17A, STXBP1, TAOK3, TNFAIP8, TRAFD1, TRIM2, TRIM52, TUBA4A, TUFT1, TXNIP, ULBP2, WDR19, WDR47, WIPI1, ZDHHC11, ZNF204P

Down-regulated or lower (100):
ACKR3, ADGRA3, ADNP, AMIGO2, AP5S1, ATAD2B, BANP, BATF, BCAR3, BRINP3, CBFA2T3, CBR3, CCND1, CDC50B, CDKN1B, CLK4, COIL, CTCF, CUL1, CXCL12, DKK1, DOLPP1, EFNA1, EGR3, FJX1,
FNBP4, FOXA1, FOXC1, FOXD1, GABPB1, GATA3, GTF2I, GTF2IRD1, H4C3, INHBB, IRS1, IRX5, KBTBD2, KEAP1, KMT5B, LMNB2, MCM9, MEPCE, MEX3C, MID1IP1, MSL1, MYC, MYD88, NACC2, NCOA6,
NFKB1, NPY1R, NRIP1, NUAK1, PLK1, PLK2, POGK, PPAN, PRR15L, RASGRP1, RBM22, RBM23, RBM39, RGS19, RPRD2, SCAF8, SETD1B, SFMBT1, SHPK, SINHCAF, SLC35F2, SMAD7, SREK1, SRSF4, ST3GAL1,
STC2, SUV39H1, TCERG1, TGIF1, TLCD3A, TMPO, TOE1, TRIB3, TRIM16, TRIM8, TRPS1, TSKU, USP21, VPS54, VRK2, WDR74, XBP1, YAP1, ZC3H4, ZFHX3, ZHX2, ZIC1, ZNF239, ZNF692, ZNF85
